Organism: Homo sapiens
Source: Harmonizome dataset Tahoe Therapeutics Tahoe 100M Perturbation Atlas
Set type: drug perturbation
Association: gene-drug perturbation associations by differential expression of gene following drug perturbation
Measurement: gene expression by RNA-seq

Increased expression (100):
IGF2, AP3B1, SMURF1, NDRG1, TCF7L2, DSCAM, LMO7, TNPO1, SMURF2, BAIAP2L1, WAC, FNIP1, NAP1L4, CCNY, PARD3, ERBIN, PRELID2, USP9X, CAPZA1, FBXW7, FN1, DDX1, BIRC6, THOC2, PTK2,
PICALM, RAB22A, HLA-E, FMN1, RABGEF1, RSRC2, NEDD4L, ANKRD11, MDM2, ADAM17, HIVEP2, EGLN3, USP53, BTBD9, ITGA6, YAP1, COPA, KIDINS220, ARID4B, RNF149, ELOF1, MACF1, LIMS1, VEGFA, ARRDC3,
TPM3, AGAP1, LRBA, RAB7A, PIAS1, FNBP4, SLC7A11, PRRC2C, ACTN4, PNISR, SNTB1, KLF6, SHB, STAT3, ATXN1, TRA2B, CDK8, DYRK1A, PDPK1, SERPINE1, RBM26, SVIL, DENND4A, USP47, PTPN12,
DDX17, NCOA3, SND1, RPS3, PNPLA8, TJP2, NAP1L1, SENP5, CEMIP2, CUX1, ZNF292, EIF4B, CERT1, IGF2BP3, MCTP1, KMT2C, CD55, SMAD3, ARHGAP32, PIBF1, APP, APLP2, APAF1, PARP4, ASH1L

Decreased expression (100):
GAPDH, HSPA5, CANX, VIM, FTL, HSP90B1, ASPH, ERO1A, NAMPT, TMSB10, PKM, GPC6, SCD, CCNI, RPS8, AHNAK, GOLGA4, LDHA, EIF1, ANKHD1, PLOD2, NF1, LOC112694756, B2M, PTMA,
EIF4G3, S100A9, TOR1AIP2, UBC, MT2A, AKAP12, TPT1, RICTOR, EXT1, ADAM10, EFNA5, OSMR, HNRNPA2B1, ACTR2, HSP90AA1, IGFBP3, NFAT5, SLC38A2, SLC38A1, ACTG1, LOXL2, TNRC6B, HSP90AB1, CNOT2, WSB1,
HLA-B, SAMD4A, SMYD3, SETD5, MAP1B, P4HA1, MAP4, RBPJ, CTNNA1, GBE1, HSPD1, DST, SON, GRB10, RPL34, GSK3B, YWHAZ, USP37, ZFHX3, FTH1, SOD2, FBXO11, KTN1, TJP1, RAP1B,
CD46, RPS12, ZCCHC7, SLC5A3, PPP2R5E, N4BP2L2, SMG1, VCL, ZNF395, GMDS, TNPO3, EIF4A1, ATRX, ZFAND3, CXCL8, NKD1, NAV1, BPTF, STC1, OGA, SPTBN1, PABPC1, PGK1, ZNF148, INTS6

Set: Ferulic acid_NCI-H596
Ferulic acid perturbation in NCI-H596 cell line (Tahoe Therapeutics)
